Organism: Homo sapiens
Source: Enrichr library Sciplex Drug Perturbation Signatures 2025
Set type: genes differentially expressed after treatment with a drug or compound
Resource: https://jaspar.elixir.no/

Up-regulated or higher (498):
AAK1, ABHD11, ABHD12, ABHD2, ABL1, ACAP3, ACSS3, ACTG1, ACTN1, ACTR2, ADAM17, ADAMTS19, AFF1, AHNAK, AKAP8L, ALCAM, AMIGO2, ANK3, ANKRD17, ANKRD50, AP4E1, APP, ARF3, ARF4, ARHGAP12,
ARHGEF3, ARID2, ARID4A, ARL15, ARSG, ASAP1, ATF7IP, ATG7, ATP2C1, ATP5F1E, ATP5MC2, ATP5MK, ATP8B1, ATP9A, ATRX, ATXN7, AUH, B3GALNT2, B4GALT1, BASP1, BAZ1B, BCAS3, BICD1, BLTP2, BLVRB,
BRD7, BRIP1, BRPF3, BTBD7, BTN3A3, BUD23, CALR, CAMSAP2, CAND1, CAP1, CAPNS1, CAV1, CCDC170, CCDC47, CCSER1, CD151, CD63, CD81, CD9, CDC25B, CDC42, CDC42BPA, CDCA4, CDK19, CDPF1,
CDT1, CENPP, CERS6, CHD1, CHERP, CHMP4B, CHURC1, CLASP2, CLDN3, CLDN4, CLIC1, CLIC4, CLOCK, CLSTN1, CLTB, CLU, CMYA5, CNKSR3, CNOT1, CNPY2, COBL, COL12A1, COX4I1, COX6A1, COX6C,
COX7A2, COX8A, CPLANE1, CRKL, CSDE1, CST3, CTBP2, CTSB, CTSD, CUEDC1, CXXC5, CYB561, CYRIB, D2HGDH, DAG1, DAND5, DCBLD2, DDB2, DDX50, DENND4C, DFFA, DHTKD1, DHX15, DIP2B, DNAAF2,
DNAJB6, DNAJC5, DNM2, DOCK1, DOP1B, DPH6, DPP3, DSCAM, DSTN, DTNA, DTYMK, EEF2, EHMT1, EIF2AK3, EIF4G2, ELOVL2, EMP2, ENO1, ENSA, EPHA6, ERBB2, ERBB4, ERICH1, ERLEC1, ETFA,
EZR, FAM120A, FAM177A1, FAM234A, FARP1, FGFR1, FLNA, FOXO3, FOXRED2, FRS2, FTH1, FXYD3, GABPB2, GALNT15, GALNT2, GAPDH, GART, GK5, GMPS, GNA14, GNAS, GNB1, GNB2, GNB5, GNPTAB,
GNS, GOLGA4, GPC6, GSK3B, H3-3B, HACD2, HACL2, HBP1, HDGFL3, HEATR6, HECW2, HIPK1, HIVEP3, HLCS, HM13, HOOK3, HS3ST3A1, HS3ST5, HSCB, HSPB1, HSPD1, HYOU1, IDH2, IGSF1, IKZF2,
INTS6, IQGAP1, IREB2, ITGAV, ITSN2, KIF18A, KIF1B, KIF2A, KMT5B, KPNA6, KRCC1, KRT19, KRT8, KTN1, LARP1, LARP1B, LCOR, LGALS3, LMAN2, LMNA, LOC112694756, LONRF2, LPP, LRPAP1, MACC1,
MACROD2, MAML3, MAP3K1, MAP4, MAPK1, MAPKAPK5, MARCHF3, MB21D2, MBNL1, MBTD1, MCC, MDM2, MELK, METTL2A, MGAT5, MGRN1, MLEC, MLXIP, MMP16, MNAT1, MPP2, MTSS1, MUC1, MUC5B, MYH9,
MYL6, MYO9A, MYOF, NAALADL2, NABP2, NCOA4, NDUFS5, NEBL, NEDD9, NFIB, NME1, NOL10, NOMO1, NPM1, NPTN, NR1D2, NR2C2, NR2F2, NRAS, NRCAM, NT5C3A, NT5DC3, NUCKS1, NUP210L, OAZ1,
OCIAD1, OIP5, PABPC1, PALLD, PALS2, PARD6B, PAWR, PCBD2, PCBP2, PCNX1, PCSK6, PDIA3, PDLIM5, PEDS1, PERP, PFKFB3, PHC3, PHGDH, PHLDB3, PIK3R4, PITRM1, PKM, PLEC, PLXND1, PNKP,
PODXL, POLR2E, POTEF, PPDPF, PPIA, PPIP5K2, PPM1D, PPP2R2A, PPP3CB, PPP6R2, PREPL, PROC, PRPF4, PRPF40A, PRR11, PRR12, PRRC2C, PRSS8, PSD3, PSMA1, PSMB5, PSMC3, PTP4A1, PTPN1, PTPN21,
PTTG1IP, PUM2, PUM3, PXDN, RAB10, RAB11FIP1, RAB3D, RABGAP1L, RACK1, RAD21, RAD23B, RBFOX2, RBM47, RDX, RERE, REV3L, RHPN2, RMND1, RNF149, RNF168, RNF4, ROBO1, RPL10A, RPL12, RPL15,
RPL18, RPL18A, RPL23A, RPL28, RPL29, RPL3, RPL30, RPL32, RPL34, RPL35, RPL37, RPL6, RPL7A, RPL8, RPLP0, RPLP1, RPS12, RPS14, RPS15, RPS17, RPS19, RPS2, RPS20, RPS27, RPS29,
RPS3, RPS4X, RPS5, RPS6, RPS8, RPSA, RRP12, RXRA, SACK1B, SBF2, SCD, SCFD1, SCFD2, SCRN1, SCUBE2, SDC4, SDF4, SEC16A, SEC24B, SEMA5A, SENP6, SERF2, SFSWAP, SFTPA2, SGCG,
SH3D19, SKP1, SLC12A2, SLC16A6, SLC1A5, SLC25A21, SLC25A25, SLC25A43, SLC26A2, SLC37A1, SLC38A1, SLC38A9, SLC44A2, SMARCA4, SMC5, SMG6, SNX29, SPIDR, SPOP, SPTSSB, SQLE, SRBD1, SREBF2, SRSF3, SRSF4,
ST7L, STARD10, STC1, STC2, STK40, STX5, STXBP5, SUPT16H, SURF4, SYNCRIP, SYT1, SYTL2, SYTL4, TAF7, TBK1, TBX2, TCEAL4, TCF3, TDG, TGFB1, THOC2, THSD4, TJP1, TMEM120B, TMEM150C,
TMEM164, TMEM268, TMPRSS4, TNPO3, TPI1, TPM1, TPM4, TRAM2, TRAPPC8, TRIB3, TRIM33, TRIO, TTC1, TTC17, TTC23, TTC28, TUBA1B, UBTF, UGDH, USP12, UST, UTRN, VCL, VDAC2, VGLL4,
WAC, WARS2, WDFY3, WDPCP, WDR26, XPO1, XRCC5, YWHAZ, ZBTB20, ZDHHC17, ZDHHC7, ZER1, ZFHX3, ZFP36L1, ZFP64, ZNF100, ZNF124, ZNF367, ZNF721, ZNF91, ZNRF1, ZRANB3, ZSCAN5A

Down-regulated or lower (500):
ABR, ACACA, ACLY, ACTR10, ADCY9, ADNP, AFF4, AGGF1, AGO2, AK1, AKAP11, AKAP13, ANKFY1, ANKRD11, ANKRD13C, ANKRD23, ANKS1A, ANKS1B, ANO10, AOPEP, AP1M2, AP3B1, APBB2, APLP2, APPBP2,
AREG, ARHGAP1, ARHGAP35, ARHGEF12, ARID1B, ARID4B, ARL6IP1, ASH1L, ATAD2, ATE1, ATG10, ATG5, ATP5F1A, ATP5MC1, ATP9B, ATXN7L1, BAZ1A, BBLN, BBX, BCAP31, BCAS2, BCKDHB, BCL2L13, BDP1, BIRC6,
BMP7, BMPR1A, BRCA1, BRD2, CACNG4, CADM1, CADPS2, CALCR, CAMK2G, CAPZB, CARM1, CARMIL1, CBL, CBX4, CCDC57, CCNI, CDC123, CDC73, CELSR1, CEMIP2, CENATAC, CENPF, CEP128, CEP55, CEP83,
CFAP44, CHCHD2, CHD4, CHD9, CHLSN, CHPT1, CLINT1, CLTC, COA1, COG5, COL18A1, COL4A5, COPB2, CORO1B, CPA6, CPT1A, CREBBP, CRIM1, CSE1L, CSNK1A1, CSNK2A2, CSPP1, CTNND2, CUX1, CYFIP1,
DARS1, DCPH1, DDX42, DDX56, DEK, DENR, DGKE, DHRS7B, DHX57, DIAPH1, DIAPH2, DLGAP3, DNAJC6, DNASE1, DNMBP, DPM1, DST, EIF1, EIF2AK2, EIF4G1, EIF4G3, ELAC2, ELAPOR1, ELF2, ELOF1,
ELOVL6, ELP2, EP300, ERC2, ESF1, ESRP1, EVL, EXOC6B, EYA3, FAM120B, FAM168A, FAM174B, FAM193A, FAM222B, FANCA, FANCD2, FHIP2A, FKBP4, FOXJ3, FOXK2, FOXP1, FRMD5, FTO, FUS, FUT8,
G3BP1, GALNT10, GATA3, GDI2, GFRA1, GIGYF2, GLO1, GMDS, GNAQ, GPATCH8, GPBP1, GPR107, GPR137C, GRAMD1A, GRB2, GREB1, GRHL2, GSE1, GTF2IRD1, GTF3C4, H2AC6, H2BC5, HADHA, HAX1, HEATR1,
HEATR5B, HECTD4, HNRNPA2B1, HNRNPH1, HNRNPU, HP1BP3, HS6ST3, HSDL2, HSP90B1, HSPA5, HSPH1, HUWE1, IBTK, IFI27, IFI6, IGF1R, IGFBP5, IKBKB, IPO11, IQANK1, IRS1, ISG15, IST1, ITGB5, IWS1,
JMJD1C, KANSL1, KCNJ3, KDM2A, KDM3B, KHDRBS1, KIAA0319L, KLHDC10, KMT2C, KPNB1, KRT18, KSR2, KYNU, LARGE1, LDLRAD4, LGALS12, LGALS3BP, LIN52, LMBR1, LMX1B, LRIG1, LRP1B, LRSAM1, LURAP1L, LUZP1,
MACF1, MACROD1, MAGED2, MAGI3, MALRD1, MANBA, MAP3K4, MAP3K5, MAPK9, MARK2, MARK3, MAVS, MAX, MECOM, MED13L, MICU1, MIPOL1, MKI67, MLLT3, MLPH, MMS19, MREG, MROH1, MSI2, MTA3,
MTCL2, MTR, MUSK, N4BP1, N4BP2L2, NCOR2, NECTIN2, NFAT5, NFATC3, NHP2, NHSL1, NIPSNAP1, NMRAL1, NOLC1, NOP56, NOS1AP, NPAS3, NPNT, NPRL3, NR3C1, NR6A1, NRDC, NRP1, NSD3, NSMCE2,
NUFIP2, NUMA1, NUMB, NUP205, NUP214, OS9, OSBPL10, OSBPL9, PA2G4, PAFAH1B1, PAN3, PARP14, PARP9, PATJ, PAXX, PBX3, PCCA, PCMT1, PCNX4, PDS5B, PDSS2, PDXK, PDZD8, PDZRN3, PGP,
PHF12, PICALM, PIEZO1, PIGU, PIK3C2A, PIK3R1, PIP4K2A, PITPNB, PKIB, PKP4, PMEPA1, PML, PNKD, PPM1E, PPP2R3C, PREX1, PRKAR2A, PRKCE, PRMT2, PRPF8, PRRC2B, PSMA5, PSMC2, PSMD6, PSPC1,
PTGES2, PTK2, PTPN11, PTPRG, PTPRJ, PTRH2, QRICH1, QTMAN, R3HDM1, R3HDM2, RAB11FIP3, RAB14, RAB21, RAB31, RAD18, RAD51B, RAI1, RAPGEF1, RASAL2, RBM15, RBM26, RBM28, RBM6, RBMX, RC3H1,
RC3H2, REST, RIGI, RNASE1, RNF115, RNF130, ROCK2, RPL27A, RPN1, RPS23, RPS6KB1, RPS7, RSRC1, RTF2, RTN3, RTN4RL1, RUNX1, RYBP, SASH1, SATB2, SCD5, SEC63, SEMA3C, SEPTIN6, SERPINA3,
SF3B2, SH2B1, SHCBP1, SIL1, SIPA1L1, SIPA1L3, SKIC3, SKIC8, SLAIN2, SLC10A7, SLC24A3, SLC35E3, SLC39A6, SLC3A2, SLC4A7, SLC7A2, SLC7A5, SLC9A2, SLCO3A1, SLMAP, SMARCC1, SMC3, SMC4, SMIM44, SND1,
SNRNP200, SNRNP70, SNW1, SNX14, SNX4, SOS1, SP100, SPAG9, SPATA17, SPATS2L, SRGAP1, SRP54, SRPK1, SRPK2, SRRM2, SRSF10, ST8SIA6, STARD7, STK24, STK39, STK4, STOX2, SUFU, SUPT20H, SUZ12,
SVIL, SYCP2, SYNE2, TAF3, TANC2, TAOK1, TASOR2, TBL1X, TEX2, TFF1, TGOLN2, THADA, TIAM1, TLK2, TMED10, TMEM135, TMEM192, TMPO, TMTC2, TNRC18, TOP2A, TP53, TPD52L2, TPM3, TPX2,
TRAP1, TRIM25, TRIP11, TRPM7, TTC19, TTLL10, TUBB4B, TUBD1, TULP4, UACA, UBB, UBE2D2, UBE2E1, UGGT1, UIMC1, UQCR11, USP15, USP22, USP32, USP37, USP9X, VAPA, VIRMA, VPS13A, VPS13C,
VPS54, VPS8, VRK1, VWA8, WDHD1, WDR45, WIPF1, WWOX, WWP1, XPO4, XRCC2, YES1, YLPM1, YWHAE, ZC3H13, ZC3H18, ZC3H8, ZDHHC12, ZFAND6, ZHX2, ZIC1, ZMYM5, ZNF652, ZYG11B, ZZZ3

Gene list: MCF7 GANDOTINIB 100NM 24H
